K562 UNC1999 10NM 24H
Homo sapiens, Enrichr library Sciplex Drug Perturbation Signatures 2025

Set type: genes differentially expressed after treatment with a drug or compound
Resource: https://jaspar.elixir.no/

Up-regulated or higher (499):
ABCC4, ABHD2, ABL1, ABL2, ACER3, ACSL4, ACTN1, ACTN4, ADAMTSL4, ADGRB3, ADIPOR2, ADNP, AFF1, AGO1, AGO3, AK3, AKAP9, ANAPC1, ANAPC5, ANP32A, ANXA11, AQR, ARHGAP15, ARHGAP24, ARHGAP6,
ARHGEF3, ARID1A, ASAP1, ASCC3, ATAD5, ATF5, ATF7IP2, ATG7, ATM, ATP1A4, ATP2A2, ATP2A3, ATP2B4, ATP5MC1, ATP8B4, ATP9B, ATXN2, AZIN2, BAIAP2L1, BBLN, BCAS3, BCKDHB, BCL2L1, BCLAF1, BICD1,
BICRAL, BLVRB, BMP2K, BMPR1A, BMS1, BPTF, BRCA1, BTBD9, BUD23, BUD31, CABIN1, CALCOCO2, CALN1, CAMKMT, CANX, CAPZA1, CAPZB, CASK, CCM2, CCT3, CCT7, CD63, CD70, CDC45, CDC7,
CDK12, CDK5RAP2, CDK6, CEP128, CEP350, CHD4, CHD7, CIRSR, CKAP5, CLASP2, CLCN3, CLEC16A, CLIC1, CLSPN, CMC1, CMC4, COA1, COG5, COLGALT1, COMMD1, COMT, COX5B, CREB1, CRPPA, CTBP2,
CTDSPL2, CTPS2, CTSZ, CUL4A, CXXC5, DCAF10, DCAF7, DCAKD, DCTN2, DCTN5, DEK, DENND1B, DENND5A, DFFA, DGKH, DHCR7, DIAPH1, DIAPH3, DNAJC7, DOCK8, DST, DTL, EIF3I, EIF4G2, EIF5,
EIF5AL1, EIF5B, ELOVL6, ENO1, ENOSF1, EP300, ERBIN, EXOC4, EXOC5, EXOC6, EZH2, F8, FAM171A1, FANCA, FANCI, FARSB, FBXL17, FBXO16, FLNA, FUS, G3BP1, G3BP2, GALNT15, GAPDH, GAPVD1,
GATA1, GATAD2B, GDNF, GFOD1, GIGYF2, GIPR, GMPR, GNA12, GPATCH8, GPC5, GSE1, GSK3B, GSPT1, HBG1, HDAC2, HELZ, HIBADH, HIP1, HIPK2, HIVEP1, HM13, HNRNPF, HNRNPH1, HNRNPUL1, HSD17B11,
HSDL2, HSPH1, INIP, INO80, INSIG1, INTS6L, IQGAP2, IRF3, KANSL3, KARS1, KCNC3, KDELR1, KDM2B, KDM3B, KDM4C, KDM6A, KIAA1328, KIF13B, KIFC3, KLHL13, KLHL22, KLHL23, KMT2A, KNTC1, KPNB1,
LBR, LDAH, LDB2, LIMK1, LMBRD1, LOC112694756, LRCH1, LRP12, LRPPRC, LSM8, LUC7L3, MACROD1, MAP3K5, MAP4K3, MAPK1, MAPK8IP3, MARK3, MAST4, MAU2, MBNL1, MBNL2, MDC1, MED13L, MED14, MEIS2,
MINK1, MKI67, MLXIP, MNAT1, MRPS5, MSL2, MTBP, MTDH, MTF2, MYADM, MZT2A, N4BP2, NAP1L4, NAPG, NAV1, NCAPG, NCOA6, NDUFB7, NFATC3, NOL10, NOSTRIN, NPAT, NPEPPS, NPM1, NPR2,
NR2C2, NRIP1, NSD1, NSD3, NSMAF, NSMCE2, NT5C2, NUCKS1, NUFIP2, NUP153, NUP214, NUP62, OGA, OXR1, PARD3B, PARG, PBRM1, PCBP2, PCGF6, PCM1, PDE7A, PDIA6, PDPK1, PDSS2, PEAK1,
PEDS1, PFKP, PFN1, PGAM4, PHIP, PIGN, PIKFYVE, PKIB, PKM, PLCL1, PLEC, PLIN3, PPHLN1, PPIA, PPIB, PPM1F, PPM1H, PPP1R12A, PPP1R12B, PPP1R9B, PPP5C, PRIMPOL, PRKDC, PRRC2C, PSMA7,
PSMB2, PSMD12, PSMD6, PTBP1, PTGES3, PTPN7, PTPRC, PTPRJ, PTTG1IP, QKI, R3HCC1L, RAB40C, RABL6, RAD21, RAD51B, RANBP2, RAVER2, RB1, RBBP6, RBM10, RBM12B, RBM14-RBM4, RBM6, RBMX, RBPJ,
RCSD1, RETREG3, REV1, RHOA, RHOQ, RLF, RNF138, RNF24, RPL11, RPL13A, RPL15, RPL23A, RPL31, RPL35A, RPL39, RPN2, RPRD1A, RPS11, RPS19, RPS2, RPS25, RPS29, RPS3, RPS6, RPS6KA3,
RPS8, RRM2, RTF2, RTN3, RTN4, SAE1, SAMD4A, SAMD8, SBNO1, SCAF8, SCAMP2, SCD, SCLT1, SCMH1, SDCCAG8, SEC63, SECISBP2L, SEM1, SEMA4B, SEPTIN6, SESN2, SETD1A, SFPQ, SFXN1, SGMS1,
SIMC1, SLA2, SLC1A5, SLC25A2, SLC27A2, SLC35B4, SLC37A3, SLC7A11, SMAD2, SMCHD1, SND1, SNX27, SNX9, SOD2, SON, SPC25, SPIRE1, SPRED2, SRP54, SRP68, SRPK1, SRRM1, SRSF4, STIM1, STING1,
STK17B, STON2, STXBP3, STXBP5, SUPT16H, SYAP1, TANK, TASP1, TBC1D31, TBL1X, TCERG1, TCOF1, TENM1, TET1, TGFBR3, TIAM2, TK1, TLN1, TMED7-TICAM2, TMEM117, TMEM14C, TMEM192, TMEM63B, TNFAIP8, TNFRSF1B,
TNIK, TNKS, TNPO3, TNRC6B, TOP1, TOP2B, TOR1AIP1, TOR1B, TOX4, TP53BP1, TPI1, TPST2, TPT1, TRIM27, TRIM33, TRIM56, TRIP12, TSTD2, TTC9C, TTI1, TUBGCP4, TYW1B, UBB, UBE2D2, UBE2I,
UBE2M, UBE2O, UBE2R2, UBE3C, UBE4B, UBR2, UBR3, UGP2, UHMK1, URI1, URM1, USP15, USP32, USP49, USP54, VAPA, VCL, VPS41, VPS54, VPS72, VWDE, WASHC5, WDR27, WDR33, WDR73,
WT1, WWOX, XKR3, XPO1, XRCC6, YIPF5, YWHAE, ZBTB1, ZC3H14, ZCCHC7, ZDHHC14, ZFPM2, ZNF100, ZNF106, ZNF160, ZNF207, ZNF282, ZNF33A, ZNF44, ZNF451, ZNF562, ZNF609, ZNF83, ZRANB3

Down-regulated or lower (499):
AAGAB, AATF, ABCB7, ACAP2, ADAM10, ADAMTS3, ADSS2, AFG2A, AFMID, AGAP1, AGAP3, AGL, AGO2, AK1, AKIRIN1, ALDH1A2, ALPK1, AMOTL1, ANKRD13C, ANO10, AP3D1, APLP2, APOE, APTX, ARHGAP11B,
ARHGAP18, ARHGAP21, ARID2, ARL15, ASH1L, ASPH, ASPM, ASXL1, ATAD2, ATG10, ATP1B3, ATP5MC2, ATP5MG, ATP6V0A1, ATP6V0A2, ATXN10, AUH, B2M, BACH2, BAZ1A, BAZ2B, BCAT1, BID, BRAF, BRD4,
BRF1, BRK1, BRWD3, BTBD1, BTRC, CAB39, CALR, CALU, CAND1, CAPN2, CAPRIN1, CARD11, CCAR1, CCDC57, CCDC93, CCSER2, CCT6A, CD2AP, CD58, CDC42BPA, CDC42SE2, CDCA2, CDK13, CDK8, CELF1,
CENPF, CEP85L, CERT1, CHD8, CHST11, CLASRP, CNKSR3, CNOT10, COPS6, CORO2A, COX6C, CPED1, CRKL, CTSH, CYFIP1, DCP1A, DDI2, DDX18, DHRS3, DIP2B, DKC1, DLG1, DLG5, DMD, DMXL1,
DMXL2, DNAAF9, DNAJC11, DNMT3B, DNPEP, DSTYK, DYRK1A, EGFL7, EIF1, EIF2S1, ELAVL1, ELOF1, ELOVL5, ELP6, EP400, ERO1A, ERP44, ESYT1, ESYT2, EVI5, EVL, EYA3, FAAP20, FAF1, FAF2,
FAM120A, FAM13A, FAM168A, FAM178B, FANCC, FAR1, FBXL13, FBXL20, FBXW7, FCHSD2, FERMT3, FGF13, FHIT, FKRP, FLYWCH1, FN1, FNDC3B, FOXK2, FSCN1, GAB2, GART, GDI2, GFPT1, GGA2, GLB1,
GLG1, GLUL, GMDS, GNPDA1, GOLGA4, GORASP2, GRAP2, GSTO1, GTF3C2, H2AZ2, H2BC8, H3-3B, HBE1, HECTD4, HIPK3, HMBOX1, HNRNPA3, HNRNPM, HP1BP3, HSP90B1, HSPA4, HSPA5, HSPD1, HSPG2, IL6ST,
IMMP2L, INTS8, IQGAP1, ITCH, ITFG1, ITPRIP, JMJD1C, KANSL1, KDM2A, KDM4B, KHDC4, KIAA0232, KIF14, KIF1B, KIF20B, KIF21A, KIF2A, KLHDC10, KMT5B, KPNA4, KRT8, KSR1, KTN1, KYAT1, LARP1,
LARP1B, LARP4B, LEPROT, LETM1, LIN9, LMAN2L, LMNA, LMTK2, LRBA, LRCH3, LRRC4B, LSG1, LTBP1, LTN1, MACF1, MAGI3, MAML2, MAN1A1, MAN2A1, MAP1B, MAP3K14, MAP3K20, MARCHF3, MARCHF8, MAST2,
MBD5, MCU, MECP2, MED27, METAP2, METTL16, METTL8, MGME1, MGRN1, MICAL2, MLLT10, MOB3B, MPHOSPH10, MPRIP, MRTFB, MSI2, MSN, MTHFD1L, MTX2, MVD, MYO1D, MYO3B, MYO9A, NAP1L1, NCALD,
NCAM2, NCKAP1, NCOA2, NCOA3, NDUFV3, NECTIN2, NEDD4, NFATC2IP, NFIA, NLK, NMT1, NQO2, NR1H2, NR6A1, NRCAM, NUMB, NUP160, NUP98, PARPBP, PCNP, PCSK6, PDE8A, PDIA3, PDXK, PELI1,
PFDN2, PGRMC2, PHACTR2, PHACTR4, PHF20, PHTF2, PI4KA, PIEZO1, PIF1, PIGL, PIP4K2A, PKNOX1, PKP4, PLA2G12A, PLAGL1, PLD3, PLEKHA4, PLIN4, POLK, POLR1B, POM121, PPARGC1B, PPIG, PPP2R5A, PPP2R5E,
PPP4R1, PPP6C, PPP6R3, PRCC, PRKCA, PRKCB, PRKRIP1, PROC, PRPF4, PRPSAP2, PSMA1, PSMD11, PSME4, PTBP3, PTEN, PTGER3, PTMA, PUM3, PUS7, QRICH1, RAB11FIP1, RAB5A, RAB6A, RABGAP1L, RAD51,
RAD9A, RALGDS, RANBP1, RANBP9, RAPGEF5, RASSF3, RBM20, RBM26, RBM41, RC3H1, RC3H2, RCC2, RCCD1, REEP3, REPS1, RERE, REST, REV3L, RHAG, RHD, RHEB, RHOBTB3, RHOH, RHOT1, RIC8B,
RICTOR, RNASE3, RNF111, RNF115, RNF149, RO60, RPL28, RPL35, RPL8, RPLP0, RPLP1, RRP15, RSF1, RUFY1, RUSC2, RYBP, SACK1A, SACS, SAMD4B, SATB2, SCAF11, SCAI, SCARB1, SCFD2, SEC11A,
SEC13, SEH1L, SELENOF, SENP5, SERBP1, SERINC3, SERPINA2, SETX, SFMBT2, SLC19A1, SLC20A2, SLC25A21, SLC25A36, SLC2A1, SLC31A1, SLC35D4, SLC35F2, SLC35F5, SLC39A11, SLC44A2, SLC44A5, SLC5A3, SLC6A6, SLF2, SMAP1,
SMARCA2, SMARCA4, SMARCAD1, SMC4, SMC5, SMC6, SMURF1, SMYD3, SNRPB, SNX1, SOX6, SPAG9, SPATS2, SPPL2A, SPTBN1, SPTLC2, SRBD1, SSBP1, SSBP2, SSR4, SSRP1, STAU1, STIL, STT3A, STXBP1,
SUCO, SUMF2, SUPT6H, SYDE2, TANC2, TAOK3, TASOR2, TBC1D5, TBL1XR1, TEC, TET3, TFCP2, TFR2, TGFB1, TIMP1, TMBIM6, TMEM131, TMEM209, TMEM230, TMOD3, TMPO, TNRC18, TPD52L1, TPR, TRIP10,
TRPM7, TRRAP, TUBB, TUBB6, TUFM, TULP4, TUT4, TUT7, TXNRD2, TYK2, UBA6, UBE2H, UBE2L3, UBE2Z, UBE3D, UFL1, UGDH, UGGT2, UVRAG, VIRMA, VKORC1L1, VPS13A, VPS13B, VPS13C, VPS13D,
VPS45, VPS51, VTI1A, WARS1, WASF2, WDR7, WTAP, XPC, XPO5, XPOT, XPR1, XRCC5, YARS1, YBX1, YDJC, YTHDC2, ZC3HAV1, ZFYVE28, ZNF638, ZNHIT6, ZRANB2, ZSCAN5A, ZYG11B, ZZZ3
